fenoprofen
Homo sapiens, DSigDB

Evidence: expression signature from Connectivity Map microarrays

Down in HL60 cells (2):
EIF5A TAF15

Down in MCF7 cells (2):
EIF5A LINC00273
